# diphenhydramine-7318

Organism: Homo sapiens
Source: Harmonizome dataset CMAP Signatures of Differentially Expressed Genes for Small Molecules
Set type: small molecule perturbation
Association: gene-small molecule associations by differential expression of gene following small molecule perturbation
Measurement: gene expression by microarray

Increased expression (100):
ADAM17, ALDH6A1, AMBRA1, ANGEL2, ANKRD2, ASB7, AVPR1A, BICD1, BIRC3, BLTP1, BRD1, CACNA2D2, CALD1, CCDC85B, CD52, CDK3, CIDEC, CLBA1, CPT1A, CTNND2, DIDO1, DNAJC6, DOCK9, DXO, EIF4G2,
EN2, ENPP2, EPHB2, EPHB4, ETV6, FAM174B, FARP2, FGF1, FLJ11292, FXYD2, GABRR2, GAD1, GGA2, GLDC, GPR107, GPR135, GRIK5, HNF1A, IGLL3P, INPP5B, JUND, KAZN, LILRA1, LILRB3, LRP4,
LRRK1, LSM4, MAP3K20, MAPK3, MMP14, MYL4, NCOA2, NF2, NMT2, NR4A1, ORAI2, OVGP1, PDE1C, PDE4DIP, PDLIM3, PHF7, PITX1, PKP3, POU3F1, PRAF2, PRB1, PRKAR2A, PTPN21, PURG, RAB25,
RFX2, RGS5, RRN3P1, RTEL1, SARM1, SBNO2, SCUBE3, SENP3, SERPINA1, SH3BP2, SLC12A4, SLC19A1, SLC39A9, SMR3A, SPHK2, SQSTM1, SS18, STK17B, STK38, SYDE1, TBX1, TMT1A, TRIM3, UBQLN4, XRCC4

Decreased expression (99):
- DDX31 (DEAD-box helicase 31)
- HSD3B2 (hydroxy-delta-5-steroid dehydrogenase, 3 beta- and steroid delta-isomerase 2)
- TCTN2 (tectonic family member 2)
- C10orf88 (chromosome 10 open reading frame 88)
- CYP17A1 (cytochrome P450 family 17 subfamily A member 1)
- MYL5 (myosin light chain 5)
- EGF (epidermal growth factor)
- SMU1 (SMU1 DNA replication regulator and spliceosomal factor)
- ODF2 (outer dense fiber of sperm tails 2)
- POLM (DNA polymerase mu)
- TUBGCP5 (tubulin gamma complex component 5)
- ZNF711 (ZFX family zinc finger ZNF711)
- AKR1B1 (aldo-keto reductase family 1 member B)
- PLCB3 (phospholipase C beta 3)
- DDIT4 (DNA damage inducible transcript 4)
- ZNF204P (zinc finger protein 204, pseudogene)
- RHOBTB2 (Rho related BTB domain containing 2)
- ZFHX3 (zinc finger homeobox 3)
- USP27X (ubiquitin specific peptidase 27 X-linked)
- ITPKB (inositol-trisphosphate 3-kinase B)
- ZNF34 (zinc finger protein 34)
- MX1 (MX dynamin like GTPase 1)
- XK (X-linked Kx blood group antigen, Kell and VPS13A binding protein)
- RNASE4 (ribonuclease A family member 4)
- ASB13 (ankyrin repeat and SOCS box containing 13)
- TAGLN3 (transgelin 3)
- EPN3 (epsin 3)
- SLC25A10 (solute carrier family 25 member 10)
- RIPK1 (receptor interacting serine/threonine kinase 1)
- PCOLCE (procollagen C-endopeptidase enhancer)
- UNC13B (unc-13 homolog B)
- E2F6 (E2F transcription factor 6)
- PTPN9 (protein tyrosine phosphatase non-receptor type 9)
- SLC22A4 (solute carrier family 22 member 4)
- GPALPP1 (GPALPP motifs containing 1)
- CLUHP3 (CLUH pseudogene 3)
- FPGS (folylpolyglutamate synthase)
- NTSR1 (neurotensin receptor 1)
- RPAP2 (RNA polymerase II associated protein 2)
- ANKRD13C-DT (ANKRD13C divergent transcript)
- RGS19 (regulator of G protein signaling 19)
- IRF6 (interferon regulatory factor 6)
- FOXJ2 (forkhead box J2)
- BAHCC1 (BAH domain and coiled-coil containing 1)
- POLR1HASP (POLR1H antisense, pseudogene)
- STAR (steroidogenic acute regulatory protein)
- SIPA1 (signal-induced proliferation-associated 1)
- STX18 (syntaxin 18)
- TRIM5 (tripartite motif containing 5)
- PRSS16 (serine protease 16)
- GLCE (glucuronic acid epimerase)
- EMSY (EMSY transcriptional repressor, BRCA2 interacting)
- FANCC (FA complementation group C)
- MFGE8 (milk fat globule EGF and factor V/VIII domain containing)
- GNL1 (G protein nucleolar 1)
- SEC14L2 (SEC14 like lipid binding 2)
- LMCD1 (LIM and cysteine rich domains 1)
- AP4M1 (adaptor related protein complex 4 subunit mu 1)
- RAB3IL1 (RAB3A interacting protein like 1)
- TBC1D17 (TBC1 domain family member 17)
- DLK1 (delta like non-canonical Notch ligand 1)
- PIM2 (Pim-2 proto-oncogene, serine/threonine kinase)
- BCKDHA (branched chain keto acid dehydrogenase E1 subunit alpha)
- PLA2G7 (phospholipase A2 group VII)
- CHST11 (carbohydrate sulfotransferase 11)
- ARHGEF5 (Rho guanine nucleotide exchange factor 5)
- IL33 (interleukin 33)
- OTUD3 (OTU deubiquitinase 3)
- BICRA (BRD4 interacting chromatin remodeling complex associated protein)
- SAMD9 (sterile alpha motif domain containing 9)
- VWA1 (von Willebrand factor A domain containing 1)
- ZSCAN26 (zinc finger and SCAN domain containing 26)
- B4GALNT1 (beta-1,4-N-acetyl-galactosaminyltransferase 1)
- USP6NL (USP6 N-terminal like)
- PALMD (palmdelphin)
- TNKS2 (tankyrase 2)
- CST4 (cystatin S)
- RPH3AL (rabphilin 3A like (without C2 domains))
- PCBP4 (poly(rC) binding protein 4)
- RPL13P5 (ribosomal protein L13 pseudogene 5)
- IL11RA (interleukin 11 receptor subunit alpha)
- RNF125 (ring finger protein 125)
- DDX60 (DExD/H-box helicase 60)
- FBXO2 (F-box protein 2)
- SREBF1 (sterol regulatory element binding transcription factor 1)
- RWDD3 (RWD domain containing 3)
- SLC2A10 (solute carrier family 2 member 10)
- METTL16 (methyltransferase 16, RNA N6-adenosine)
- FANCF (FA complementation group F)
- OCLN (occludin)
- SH3GLB2 (SH3 domain containing GRB2 like, endophilin B2)
- NDRG4 (NDRG family member 4)
- C1orf35 (chromosome 1 open reading frame 35)
- FBXW7 (F-box and WD repeat domain containing 7)
- MBTPS2 (membrane bound transcription factor peptidase, site 2)
- EHD3 (EH domain containing 3)
- CYP27B1 (cytochrome P450 family 27 subfamily B member 1)
- PTPN14 (protein tyrosine phosphatase non-receptor type 14)
- FZD3 (frizzled class receptor 3)
